Set: Sox7 OE mouse GSE10809 sample 1004
Species: Mus musculus
Database: Enrichr library Gene Perturbations from GEO
Study: GSE10809
Set type: genes differentially expressed after knockdown, knockout, mutation or overexpression of the named gene
Resource: http://www.ncbi.nlm.nih.gov/geo/

Up-regulated or higher (247):
Rps3, Rps3a1, Actb, Tmbim6, Tuba1b, Fzd5, Tuba1a, Vim, Shisa2, Rnase1, Ubl5, EEF1A1P9, Zic2, Marcks, Rpl3, Serpinb6a, Ncoa4, Aplp2, RPS4Y1, Epcam, Bex1, Rps20, Cd63, Igfbp6, Gstp1,
Vamp8, Rpl21, Sem1, Dsp, Glipr2, Aacs, Cckbr, Mgst2, Rpl34, Tmem123, Rpl23a, Ccni, Ech1, Pfdn5, Anxa2, Tnnc1, Rps5, Papss1, Igfbp5, Laptm4b, Sdcbp, Dkk1, LOC100288985, Gask1b, Rps27,
Prodh, Isg15, S100a10, Tmsb4x, Arpc1a, Apoa1, Dnajc15, Myl7, Tceal9, Rps15, Anxa6, Col4a1, mt-Nd2, Acta1, Igfbp2, Igfbp3, Gng5, Rplp0, RPL18AP3, Vat1, Capn2, Tpi1, Srp14, Rps11, Cltc,
Plscr2, mt-Co2, Rpl31, Add3, Prdx5, Ndufab1, Cfl1, Agl, Lbh, Myl6, Krt19, Prdx1, Sparc, S100a11, Slc35a3, mt-Nd4, Spint2, Pfn1, Cyp26a1, Tdrd7, Ash2l, Mdk, Cox6a1, FAM85A, Tspan13,
Ssr4, Flrt3, Msmo1, Rps19, Bmp2, ANXA2P2, Epsti1, Mrpl22, Rnf11, Smyd3, Plpp1, HLA-C, LINC00261, Apoc1, SLC2A14, Tuba1c, CST2, Dcaf6, Maged1, Kit, Ccdc81, Cap1, Krt18, Gja1, Rpl41,
Rps9, Lrrn1, Psap, Mtch1, NBPF14, Rnasek, S100a13, Lamb1, Cxcr4, S100a14, Calm2, Maged2, P4hb, Bnip3, Lrig3, Dhcr24, Ywhaz, Hif1a, Foxq1, Acsl1, Fth1, Tmsb10, Npc2, Krt8, Serpine2, Selenot,
Sat1, Rpl19, Eef1g, Rpl28, Nptn, H3F3AP4, Has2, Adm, Ccng1, Sdc4, Slc7a7, Rpl11, CST4, Eef1a1, Apoa2, Srpx, Lefty2, Tagln, Cpe, Eif3i, Tbca, TMEM14B, Fzd7, Slc2a3, Cdh2,
Itgav, Dlk1, Actg1, Rabac1, Rpl13a, Fn1, Col4a2, Lgals1, Cer1, Rbm24, FTH1P5, Rpl9, Eomes, Bex3, Ckb, Ypel5, Nudt4, Stc1, Ost4, Otx2, Rps17, Selenow, Pkm, Rps21, Rhobtb3,
Spock1, Errfi1, Gabarap, HLA-B, Kcnk12, Gnas, Nppb, S100a6, Myl9, Rps18, Prxl2a, mt-Co1, Gata6, Arpc2, Rab1a, Apoe, Pgm1, Tff1, Ptgr1, Arl6ip1, Rps29, Colec12, Gpr160, NBPF11, LINC00458,
Lefty1, Rpsa, S100a16, Rps23, NBPF9, NBPF15, CTSV, Gapdh, Rpl12, Mxra7, Myl4, Atp5mk, Cd99, Uba52, Podxl, Fst, Etfa, Akr1b1, Ttc3, CST1, GTF2IP1

Down-regulated or lower (353):
Aars1, Abce1, Abracl, Adsl, Amz2, Anp32e, Anxa1, Apex1, Asns, Atf4, Atic, Atp5f1c, Azin1, Bcat1, Bloc1s2, Bod1, Bola3, Bzw1, C11ORF58, C14ORF166, C1qbp, Cacybp, Casp3, Cav1, Ccnb1,
Ccnb1ip1, Ccnc, Ccnd2, Cct2, Cct3, Cct6a, Cct7, Cdc123, Cdk2ap1, Cdk4, Cdkn3, Cenpw, Chchd1, Chchd2, Chchd3, Ciao2a, Cks1b, Cmss1, Cnih1, Coa6, Cox5a, Cox7b, Coxfa4, Cse1l, Csrp2,
Ctbp2, Cyc1, Dact1, Dazap1, Ddx18, Ddx21, Ddx39a, Ddx39b, Dek, Diaph2, Dnaja1, Dnajb11, Dnmt3b, Dpm1, Dpysl2, Dut, Ebpl, Ednrb, Eef1b2, Eef1e1, Eif1ax, Eif2a, Eif2s2, Eif3e, Eif3h,
Eif3m, Eif4a3, Eif4ebp1, Eif4h, Eif6, Emg1, Enoph1, Erh, ESRG, Exosc8, Fabp5, Fbl, Fgf13, Fgf2, Fstl1, FTL, Fxyd5, Gal, Gars1, Gas5, GCSHP5, Ggct, Gins1, Glo1, Cycs,
Gmnn, Gnl3, Got2, Gpx1, Gpx4, Gpx8, Gtf3c6, Gulp1, H2az1, H4c3, Hat1, Haus1, Hebp2, Hint1, Hk1, HLA-DPB2, Hmga1, Hmgb1, Hmgb3, Hmgn2, Hnrnpc, Hnrnph1, Hsp90ab1, Hsp90b1, Hspa1a,
Hspa2, Hspa5, Hspa8, Hspa9, Hspe1, Hsph1, Iars1, Id1, Ier2, Ifitm1, Ifitm2, Ifitm3, Ipo7, Irf2bpl, Iscu, Itm2b, Jarid2, Jtb, Kars1, L1td1, Lbr, Ldha, Ldhb, Lin28b, LINC00152,
LINC00493, Lmnb1, LOC100505584, LOC100506948, Lsm6, Lsm7, Mad2l1, Mad2l2, Mak16, Mal2, Mapk6, Mars1, Mat2b, Mcm2, Mcm3, Mcm7, Mest, Mgst1, Mif, MIR1244-3, Mmadhc, Mrfap1, Mrpl15, Mrpl3, Mrpl32,
Mrpl36, Mrps24, Mrps30, Mrps35, MT1E, MT1F, MT1G, MT1H, MT1HL1, MT1X, MT2A, Mthfd2, Naa50, NACAP1, Nanog, Nap1l1, Nap1l3, Nars1, Ndufa1, Ndufb5, Ndufs5, Nhp2, Nifk, Nol11, Nop10,
Nop56, Nop58, Npm1, Nsa2, Nts, Nucks1, Nucleolin, Nudt15, Nup35, Nup37, Ociad2, Odc1, Oip5, Pabpc4, Paics, Parp1, Pcna, Pebp1, Phb1, Phb2, Phc1, Phgdh, Pnp, Rpa2, Polr2g,
Pop5, Pop7, POU5F1B, POU5F1P3, POU5F1P4, Ppa1, Ppil1, Ppm1b, Ppt1, Prdx4, Prdx6, Psat1, Psma1, Psmb3, Psmc1, Psmd14, Psmg1, Psmg2, Ptma, PTMAP5, Ptprz1, Pttg1, Rab13, Rab34, Rad51ap1,
Rai14, Ran, Rcc2, Rcn2, Rexo2, Rflnb, Rnf138, Snurf, Rpa3, Rpl22l1, Rpl26, Rpl27, Rpl29, Rpl36, Rpl36a, Rpl39, Rpl8, RPLP0P6, Rplp1, Rps27l, Rras2, Rrm2, Rsl24d1, Sephs1, Set,
SETP4, Sf3b5, Sfrp2, Spp1, Shld2, Shmt2, Sinhcaf, Skp1, Slc25a26, Slc38a2, Slc39a10, Slc7a3, Slirp, Sms, Snhg1, SNHG24, Snhg6, Snhg8, Snrpb2, Snrpd1, Snrpd2, Snrpd3, Snrpe, Snrpf, Snrpg,
Sod1, Srp9, Ssb, Stip1, Sucla2, Sumo1, Sumo2, Taldo1, Tars1, TDGF1P3, Terf1, Thy1, Timmdc1, Tkt, Tmem126a, Tmx1, Tomm5, Tomm6, Tomm7, Tpm1, Tprkb, Triap1, TRIM22, Trmt112, Trmt5,
Tubb2a, Tubb2b, Tubb3, Tubb6, Txn1, Txndc5, Uba2, Ube2c, Uchl1, Uchl3, Ugp2, Uqcrfs1, Uqcrh, Uqcrq, Uso1, Usp44, Vash2, Vcl, Vsnl1, Wdr12, Wee1, Xpot, Ybx3, Ywhae, Ywhag,
Zfas1, Zfp42, Zwint
